# AD-29-MQ00_0.01uM

Organism: Homo sapiens
Source: Harmonizome dataset NIBR DRUG-seq U2OS MoA Box Gene Expression Profiles
Set type: drug perturbation
Association: gene-drug perturbation associations by differential expression of gene following drug perturbation
Measurement: gene expression by RNA-seq

Dose=0.01uM, (2S)-4-amino-2-[[2-chloro-4-[1-(3-hydroxyphenyl)ethylcarbamoyl]benzoyl]amino]-4-oxobutanoic acid (Novartis, 9932599)

Increased expression (17):
- KRT81 (keratin 81)
- APRT (adenine phosphoribosyltransferase)
- FAU (FAU ubiquitin like and ribosomal protein S30 fusion)
- NDUFA11 (NADH:ubiquinone oxidoreductase subunit A11)
- RPL18A (ribosomal protein L18a)
- CSNK2B (casein kinase 2 beta)
- TIMM8B (translocase of inner mitochondrial membrane 8 homolog B)
- RPS18 (ribosomal protein S18)
- COX8A (cytochrome c oxidase subunit 8A)
- LGALS1 (galectin 1)
- UQCR11 (ubiquinol-cytochrome c reductase, complex III subunit XI)
- RPS27 (ribosomal protein S27)
- UBE2C (ubiquitin conjugating enzyme E2 C)
- RPS14 (ribosomal protein S14)
- EIF5AL1 (eukaryotic translation initiation factor 5A like 1)
- NPIPB6 (nuclear pore complex interacting protein family member B6)
- RPS5 (ribosomal protein S5)

Decreased expression (37):
TMEM219 NCLN DHRS2 ITM2C RBM5 STX16 BAG1 CDK5RAP1 IFT52 FOXM1 TUSC1 SLC25A38 OVCA2 STARD3 CREB3L4 SOX4 NLGN2 METTL2A CEBPG TAF9 PROSER2 YKT6 C4orf46 SORT1 VOPP1
MAP1B SNW1 RTN4RL2 CDC25B BRD3OS VPS35 IVD SPAG5 POLGARF ANAPC11 CCNY DCAF12

Link: https://pubchem.ncbi.nlm.nih.gov/compound/9932599
